Organism: Homo sapiens
Source: Harmonizome dataset NIBR DRUG-seq U2OS MoA Box Gene Expression Profiles
Set type: drug perturbation
Association: gene-drug perturbation associations by differential expression of gene following drug perturbation
Measurement: gene expression by RNA-seq

Increased expression (3):
RPLP1, SERF2, CDC20

Decreased expression (1):
RPS12

Gene set: AA-74-ON06_10uM
Dose=10uM, (2S,4S,5S,7S)-5-amino-4-hydroxy-N-[(1S,2S)-2-hydroxycyclopentyl]-7-[[4-methoxy-3-(3-methoxypropoxy)phenyl]methyl]-8-methyl-2-propan-2-ylnonanamide (Novartis, 57835538)
Link: https://pubchem.ncbi.nlm.nih.gov/compound/57835538
